Organism: Homo sapiens
Source: Enrichr library LINCS L1000 Chem Pert
Set type: genes differentially expressed after treatment with a drug or compound
Resource: https://clue.io/

Up-regulated or higher (37):
XIST, S100A2, ATP2B1, ENO2, KIT, COL3A1, SFN, COL1A2, ENPP2, AQP3, PRNP, GUCY1A1, H2BC12, PLPP3, VCAM1, VEGFA, CD163, GCLC, MGP, PRUNE1, H2BC12L, EML3, TMEM47, ACSL1, COL6A2,
TSC22D3, HSPA6, TNFAIP8, GPER1, RGS2, CD14, ABCC4, EZH2, DCN, AKR1C2, RNASE1, VSIG4

Down-regulated or lower (40):
- MRPS16 (mitochondrial ribosomal protein S16)
- KDM5D (lysine demethylase 5D)
- PTCH1 (patched 1)
- CEACAM6 (CEA cell adhesion molecule 6)
- CADM1 (cell adhesion molecule 1)
- ISG20 (interferon stimulated exonuclease gene 20)
- HMGA2 (high mobility group AT-hook 2)
- FST (follistatin)
- JUN (Jun proto-oncogene, AP-1 transcription factor subunit)
- CLIC5 (CLIC family member 5)
- GNG11 (G protein subunit gamma 11)
- PLAC8 (placenta associated 8)
- SPOCK1 (SPARC (osteonectin), cwcv and kazal like domains proteoglycan 1)
- IRS1 (insulin receptor substrate 1)
- GPC3 (glypican 3)
- CEBPA (CCAAT enhancer binding protein alpha)
- LXN (latexin)
- ARMCX2 (armadillo repeat containing X-linked 2)
- NID2 (nidogen 2)
- EIF1AY (eukaryotic translation initiation factor 1A Y-linked)
- CD55 (CD55 molecule (Cromer blood group))
- SFRP4 (secreted frizzled related protein 4)
- CEACAM5 (CEA cell adhesion molecule 5)
- FLRT2 (fibronectin leucine rich transmembrane protein 2)
- PXDN (peroxidasin)
- POU2AF1 (POU class 2 homeobox associating factor 1)
- POLD4 (DNA polymerase delta 4, accessory subunit)
- BTG2 (BTG anti-proliferation factor 2)
- SRPX (sushi repeat containing protein X-linked)
- CCN2 (cellular communication network factor 2)
- IFI27 (interferon alpha inducible protein 27)
- CCND2 (cyclin D2)
- GBP1 (guanylate binding protein 1)
- TP53I3 (tumor protein p53 inducible protein 3)
- RRAS2 (RAS related 2)
- KRT18 (keratin 18)
- ANOS1 (anosmin 1)
- GATA6 (GATA binding protein 6)
- LIPG (lipase G, endothelial type)
- SFRP1 (secreted frizzled related protein 1)

Set: LJP005 BT20 24H-AS-601245-1.11
